Organism: Homo sapiens
Source: Harmonizome dataset LINCS L1000 CMAP Signatures of Differentially Expressed Genes for Small Molecules
Set type: small molecule perturbation
Association: gene-small molecule associations by differential expression of gene following small molecule perturbation
Measurement: gene expression by L1000 assay

Increased expression (50):
WDR45, DEFB1, CCNG2, YPEL5, ZFP36L2, EFNA1, LETMD1, TSKU, CD24, TIPARP, SERPINA3, RNF128, DDIT4, RGCC, TCFL5, 1060P11.3, TNFRSF21, EIF3L, CYP1A1, NEAT1, SNAP25, FOXO4, KCNJ16, MARCKSL1, IER5,
SPINK1, NOP53, FGB, VAT1, NR3C1, AKR1C2, MYC, PDCD4, IRS2, VTCN1, GSTA1, HMOX1, PAN2, APLP2, IMPDH2, BTG2, AREG, MXI1, SPATA20, PLK2, CITED2, BTG1, PABPC3, FGG, H1-0

Decreased expression (28):
- SLC16A3 (solute carrier family 16 member 3)
- FADS2 (fatty acid desaturase 2)
- TLR4 (toll like receptor 4)
- FADS1 (fatty acid desaturase 1)
- BST2 (bone marrow stromal cell antigen 2)
- CDC25A (cell division cycle 25A)
- S100A8 (S100 calcium binding protein A8)
- SDF2L1 (stromal cell derived factor 2 like 1)
- TUBB6 (tubulin beta 6 class V)
- RTN1 (reticulon 1)
- GJA1 (gap junction protein alpha 1)
- FAS (Fas cell surface death receptor)
- NTRK2 (neurotrophic receptor tyrosine kinase 2)
- DMD (dystrophin)
- S100A9 (S100 calcium binding protein A9)
- DHCR7 (7-dehydrocholesterol reductase)
- RAC2 (Rac family small GTPase 2)
- SPON1 (spondin 1)
- ANOS1 (anosmin 1)
- EXOSC4 (exosome component 4)
- FGL2 (fibrinogen like 2)
- PRKAR2B (protein kinase cAMP-dependent type II regulatory subunit beta)
- CDKN2A (cyclin dependent kinase inhibitor 2A)
- IFIT1 (interferon induced protein with tetratricopeptide repeats 1)
- SRGN (serglycin)
- GRIA2 (glutamate ionotropic receptor AMPA type subunit 2)
- FABP5 (fatty acid binding protein 5)
- TFRC (transferrin receptor)

Gene list: BRD-K07667918_linsitinib_MCF7_24_h_1.11_um
